BRD-K24705176_-666_HEPG2_6.0_h_10.0_um
Homo sapiens, Harmonizome dataset LINCS L1000 CMAP Signatures of Differentially Expressed Genes for Small Molecules

Set type: small molecule perturbation
Association: gene-small molecule associations by differential expression of gene following small molecule perturbation
Measurement: gene expression by L1000 assay

Increased expression (50):
- ID2 (inhibitor of DNA binding 2)
- CYTH1 (cytohesin 1)
- CLU (clusterin)
- PAN2 (poly(A) specific ribonuclease subunit PAN2)
- GNA15 (G protein subunit alpha 15)
- KRT15 (keratin 15)
- NTS (neurotensin)
- ATP11B (ATPase phospholipid transporting 11B (putative))
- SFN (stratifin)
- FXYD2 (FXYD domain containing ion transport regulator 2)
- TCEAL9 (transcription elongation factor A like 9)
- AKR1B1 (aldo-keto reductase family 1 member B)
- EIF1AY (eukaryotic translation initiation factor 1A Y-linked)
- ITM2A (integral membrane protein 2A)
- GSAP (gamma-secretase activating protein)
- CFD (complement factor D)
- CHAC1 (ChaC glutathione specific gamma-glutamylcyclotransferase 1)
- SMAD3 (SMAD family member 3)
- SERPINE1 (serpin family E member 1)
- RAB4A (RAB4A, member RAS oncogene family)
- CD69 (CD69 molecule)
- SULT1C2 (sulfotransferase family 1C member 2)
- 1060P11.3
- KDM5D (lysine demethylase 5D)
- SLC6A8 (solute carrier family 6 member 8)
- UCHL1 (ubiquitin C-terminal hydrolase L1)
- TSKU (tsukushi, small leucine rich proteoglycan)
- HES1 (hes family bHLH transcription factor 1)
- NEAT1 (nuclear paraspeckle assembly transcript 1)
- MLPH (melanophilin)
- UGDH (UDP-glucose 6-dehydrogenase)
- CCDC86 (coiled-coil domain containing 86)
- TNFAIP2 (TNF alpha induced protein 2)
- RNASE6 (ribonuclease A family member 6)
- SOCS2 (suppressor of cytokine signaling 2)
- ZDHHC11 (zDHHC palmitoyltransferase 11)
- RHOB (ras homolog family member B)
- CD52 (CD52 molecule)
- CSGALNACT1 (chondroitin sulfate N-acetylgalactosaminyltransferase 1)
- MYO5C (myosin VC)
- GPNMB (glycoprotein nmb)
- CYTIP (cytohesin 1 interacting protein)
- ALOX5 (arachidonate 5-lipoxygenase)
- NTRK2 (neurotrophic receptor tyrosine kinase 2)
- IGF1R (insulin like growth factor 1 receptor)
- CA12 (carbonic anhydrase 12)
- CRISP3 (cysteine rich secretory protein 3)
- ALDH2 (aldehyde dehydrogenase 2 family member)
- PSMD2 (proteasome 26S subunit ubiquitin receptor, non-ATPase 2)
- C5AR1 (complement C5a receptor 1)

Decreased expression (23):
- AUTS2 (activator of transcription and developmental regulator AUTS2)
- CDC42 (cell division cycle 42)
- CDCA4 (cell division cycle associated 4)
- CDH3 (cadherin 3)
- CEBPA (CCAAT enhancer binding protein alpha)
- CPB1 (carboxypeptidase B1)
- DUSP3 (dual specificity phosphatase 3)
- EIF2S3 (eukaryotic translation initiation factor 2 subunit gamma)
- FOLR1 (folate receptor alpha)
- FOXG1 (forkhead box G1)
- GDPD5 (glycerophosphodiester phosphodiesterase domain containing 5)
- GNAS (GNAS complex locus)
- MAP4K4 (mitogen-activated protein kinase kinase kinase kinase 4)
- NELL2 (neural EGFL like 2)
- NLGN4X (neuroligin 4 X-linked)
- RPS11 (ribosomal protein S11)
- RTN2 (reticulon 2)
- SEMA3C (semaphorin 3C)
- SLPI (secretory leukocyte peptidase inhibitor)
- SYT11 (synaptotagmin 11)
- TENT5A (terminal nucleotidyltransferase 5A)
- TNNT1 (troponin T1, slow skeletal type)
- VGLL1 (vestigial like family member 1)
